Organism: Homo sapiens
Source: Harmonizome dataset LINCS L1000 CMAP Signatures of Differentially Expressed Genes for Small Molecules
Set type: small molecule perturbation
Association: gene-small molecule associations by differential expression of gene following small molecule perturbation
Measurement: gene expression by L1000 assay

Increased expression (88):
TPD52, DPYSL3, APLP1, TPSAB1, CDH11, COL3A1, LPCAT1, RIMS3, ELANE, SERPINA1, MXRA5, RNASE1, MSLN, CAMK2N1, ARPP19, TSPAN12, 1060P11.3, TNFRSF21, GLUL, PRTN3, CEACAM6, SULF1, IGFBP2, MMP9, PTPRO,
WT1, PTGIS, DEFA4, PCDH17, LDB2, ADO, NLGN4X, HMGN5, CYB561, CD74, SPARCL1, PDE4DIP, RAP2C, CD93, CD14, FBXL7, CPA3, SLC6A8, CA2, TPSB2, FGFR3, GPR37, FEZ1, BMP2, PBX1,
METRN, CPB1, TDO2, MNDA, CPE, STS, S100A8, HBB, BCHE, ZG16, SCNN1A, TNNT1, ASCL1, SPON1, TMEM158, PRKCB, CYP2B7P, SPINK1, MEIS2, CKB, CEACAM7, ZNF264, NDP, HLA-DQA1, PCLO,
A2M, SFRP4, DHCR24, PCSK1, RGCC, AZU1, HLA-DQB1, S100A9, GPM6A, ANKRD10, DTX4, MS4A12, AQP1

Decreased expression (138):
- ABHD2 (abhydrolase domain containing 2, acylglycerol lipase)
- ADGRG2 (adhesion G protein-coupled receptor G2)
- ADK (adenosine kinase)
- ADM (adrenomedullin)
- AKR1B1 (aldo-keto reductase family 1 member B)
- ALCAM (activated leukocyte cell adhesion molecule)
- ALDH3A1 (aldehyde dehydrogenase 3 family member A1)
- AMD1 (adenosylmethionine decarboxylase 1)
- ANXA1 (annexin A1)
- AOPEP (aminopeptidase O (putative))
- ATP1B1 (ATPase Na+/K+ transporting subunit beta 1)
- BAZ1A (bromodomain adjacent to zinc finger domain 1A)
- BLMH (bleomycin hydrolase)
- BMERB1 (bMERB domain containing 1)
- CBFB (core-binding factor subunit beta)
- CBR3 (carbonyl reductase 3)
- CCL2 (C-C motif chemokine ligand 2)
- CCND1 (cyclin D1)
- CD58 (CD58 molecule)
- CEMIP2 (cell migration inducing hyaluronidase 2)
- CHST11 (carbohydrate sulfotransferase 11)
- COL9A3 (collagen type IX alpha 3 chain)
- CRISPLD2 (cysteine rich secretory protein LCCL domain containing 2)
- CRY1 (cryptochrome circadian regulator 1)
- CRYAB (crystallin alpha B)
- CYBA (cytochrome b-245 alpha chain)
- CYP1B1 (cytochrome P450 family 1 subfamily B member 1)
- DDX17 (DEAD-box helicase 17)
- DDX3Y (DEAD-box helicase 3 Y-linked)
- DICER1 (dicer 1, ribonuclease III)
- DIMT1 (DIM1 rRNA methyltransferase and ribosome maturation factor)
- DKK1 (dickkopf Wnt signaling pathway inhibitor 1)
- DLC1 (DLC1 Rho GTPase activating protein)
- DLG1 (discs large MAGUK scaffold protein 1)
- DNAJB1 (DnaJ heat shock protein family (Hsp40) member B1)
- DUSP5 (dual specificity phosphatase 5)
- ECD (ecdysoneless cell cycle regulator)
- EGFR (epidermal growth factor receptor)
- EMP1 (epithelial membrane protein 1)
- EMP3 (epithelial membrane protein 3 (MAM blood group))
- FABP5 (fatty acid binding protein 5)
- FOSL1 (FOS like 1, AP-1 transcription factor subunit)
- FZD7 (frizzled class receptor 7)
- GCLM (glutamate-cysteine ligase modifier subunit)
- GLIPR1 (GLI pathogenesis related 1)
- GLS (glutaminase)
- GOLGA8A (golgin A8 family member A)
- GPX3 (glutathione peroxidase 3)
- GRB10 (growth factor receptor bound protein 10)
- GTPBP8 (GTP binding protein 8)
- H2AX (H2A.X variant histone)
- HK1 (hexokinase 1)
- HOXC6 (homeobox C6)
- HSPA1A (heat shock protein family A (Hsp70) member 1A)
- HSPA8 (heat shock protein family A (Hsp70) member 8)
- ID2 (inhibitor of DNA binding 2)
- ID4 (inhibitor of DNA binding 4)
- IER3 (immediate early response 3)
- IGF1R (insulin like growth factor 1 receptor)
- IGF2BP2 (insulin like growth factor 2 mRNA binding protein 2)
- IGFBP4 (insulin like growth factor binding protein 4)
- IL6 (interleukin 6)
- INPP1 (inositol polyphosphate-1-phosphatase)
- JCHAIN (joining chain of multimeric IgA and IgM)
- JMJD6 (jumonji domain containing 6, arginine demethylase and lysine hydroxylase)
- JUN (Jun proto-oncogene, AP-1 transcription factor subunit)
- KANK1 (KN motif and ankyrin repeat domains 1)
- KLF2 (KLF transcription factor 2)
- KLF6 (KLF transcription factor 6)
- KRT14 (keratin 14)
- KRT15 (keratin 15)
- KRT5 (keratin 5)
- KRT7 (keratin 7)
- LAMP5 (lysosome associated membrane protein 5)
- LOX (lysyl oxidase)
- LPL (lipoprotein lipase)
- LRP4 (LDL receptor related protein 4)
- LXN (latexin)
- LY6D (lymphocyte antigen 6 family member D)
- MAFF (MAF bZIP transcription factor F)
- MET (MET proto-oncogene, receptor tyrosine kinase)
- MMP7 (matrix metallopeptidase 7)
- MT1X (metallothionein 1X)
- MYC (MYC proto-oncogene, bHLH transcription factor)
- MYO10 (myosin X)
- NAV2 (neuron navigator 2)
- NFIL3 (nuclear factor, interleukin 3 regulated)
- NMB (neuromedin B)
- NQO1 (NAD(P)H quinone dehydrogenase 1)
- NUP98 (nucleoporin 98 and 96 precursor)
- OXTR (oxytocin receptor)
- PAX8 (paired box 8)
- PDGFA (platelet derived growth factor subunit A)
- PDLIM4 (PDZ and LIM domain 4)
- PFKP (phosphofructokinase, platelet)
- PHF11 (PHD finger protein 11)
- PHLDA2 (pleckstrin homology like domain family A member 2)
- PLCB4 (phospholipase C beta 4)
- PLIN2 (perilipin 2)
- PLPP3 (phospholipid phosphatase 3)
- POLE2 (DNA polymerase epsilon 2, accessory subunit)
- PPP2R3C (protein phosphatase 2 regulatory subunit B''gamma)
- PRKAG2 (protein kinase AMP-activated non-catalytic subunit gamma 2)
- PROM1 (prominin 1)
- PTDSS1 (phosphatidylserine synthase 1)
- PTX3 (pentraxin 3)
- RARRES1 (retinoic acid receptor responder 1)
- RASA1 (RAS p21 protein activator 1)
- RHOB (ras homolog family member B)
- RPS4Y1 (ribosomal protein S4 Y-linked 1)
- S100A2 (S100 calcium binding protein A2)
- SFN (stratifin)
- SFRP1 (secreted frizzled related protein 1)
- SLC11A2 (solute carrier family 11 member 2)
- SLC16A3 (solute carrier family 16 member 3)
- SLC25A15 (solute carrier family 25 member 15)
- SLC26A2 (solute carrier family 26 member 2)
- SLC39A14 (solute carrier family 39 member 14)
- SLC43A3 (solute carrier family 43 member 3)
- SLC47A1 (solute carrier family 47 member 1)
- SLC5A6 (solute carrier family 5 member 6)
- SMAD3 (SMAD family member 3)
- SMURF2 (SMAD specific E3 ubiquitin protein ligase 2)
- SOX4 (SRY-box transcription factor 4)
- SOX9 (SRY-box transcription factor 9)
- SPHK1 (sphingosine kinase 1)
- SYNM (synemin)
- TACSTD2 (tumor associated calcium signal transducer 2)
- TBC1D4 (TBC1 domain family member 4)
- TLE1 (TLE family member 1, transcriptional corepressor)
- TNC (tenascin C)
- TRAK2 (trafficking kinesin protein 2)
- TRAM2 (translocation associated membrane protein 2)
- TSPYL5 (TSPY like 5)
- WASHC4 (WASH complex subunit 4)
- WSB1 (WD repeat and SOCS box containing 1)
- WTAP (WT1 associated protein)
- ZW10 (zw10 kinetochore protein)

Gene list: BRD-A06352508_SB 218078_HA1E_6.0_h_10.0_um
